Silenced gene: A1BG
Species: Homo sapiens
Database: CM4AI KOLF21J CRISPRi Gene Perturbation Atlas, Harmonizome

Up-regulated genes (277):
ABCA13 ABCD2 ABRA ADAM21 ADGB ADGRL2 AGR3 AKAIN1 ANGPTL5 ANKRD62 ANXA2R APOBEC3C APOL1 APOL6 AQP6 ARB2A ARSD ASB15 ASB4 ASB9 ATP5MC1 ATP5PF ATP7A BABAM2 BBS4
BLCAP BLNK BMX BTG4 C15orf62 C1orf162 C1QTNF1 C2orf80 C5orf63 C7 C9 CALCA CALM2 CAPN9 CATSPERH CCDC152 CCDC38 CCL5 CD300LF CD53 CD8B2 CD93 CELA1 CFAP418 CFAP54
CHI3L1 CHRD CHRNB2 CLDN34 CLEC14A CLEC5A CLUL1 COL17A1 CPSF2 CSMD3 CSNK1G3 CT55 CTSS CYP2C8 DAW1 DCTN3 DNAH8 DNAI7 DNASE1L2 DNASE2B DYNC1I2 EEF1A1 EEF1E1 EFR3A EFR3B
ELAVL4 ENDOU ETFA FADS6 FAM167A FAM169A FAM228A FAM25C FAM90A12 FBXL8 FCMR FGF23 FGF8 FLI1 FOLR1 FOXE3 GAL3ST2 GALNT12 GC GIPC3 GLTPD2 GNG10 GNRHR GOLGA8R GPR12
GPR50 GPT GRM8 GSTT4 GTF2A1L HAMP HAX1 HHATL HNRNPH2 HRH4 HS3ST1 HS3ST6 IFITM1 IGIP IL18R1 IL1RAPL2 IL4 IMPDH2 INHBB IRX5 ITPKA JAML KCNE1 KCNG4 KCNJ1
KCNMB1 KCNN4 KCNS1 KIAA1755 KIF19 KLHL36 KLRF1 KLRF2 KRT27 KRT77 KRTAP13-4 LCN2 LCP1 LCT LEPROTL1 LGALS7B LHPP LHX9 LIPH LMOD3 LOC124905976 LRRN4CL LRRTM4 LRTM2 LY6K
LYZL4 MANBA MAP1LC3C MAP2K6 MGAT4B MRLN MRRF MS4A13 MSMP MSX2 MT3 MYBPC1 NAA11 NACAD NDST4 NES NFU1 NGB NKAPD1 NOTCH2NLB NPEPPS NPIPB7 NT5DC4 OOSP4A OR13A1
OR14K1 OR51G2 OR56B2 OR8D4 OXGR1 PCDHB1 PCDHGA7 PEA15 PENK PLA1A PLA2G3 PLEK2 PLET1 POLR2K POM121L2 PPIP5K2 PRDM14 PRDM7 PRR18 PRSS2 PRSS33 PRSS55 PTH RAB35 RAB5B
REEP5 RGS8 RNF113B RNF183 ROPN1L RP1L1 RPL32 RPL35 RPL39 RPS23 RPS27 RPS7 RPSA RRAD RSU1 S100A3 SAMD5 SCNN1B SCNN1D SERPINB4 SERPINE1 SET SETD4 SF3A3 SFTPB
SH2D1B SH3TC1 SLA2 SLC22A10 SLC22A14 SLC48A1 SLX1B SMCO2 SMCO3 SNORC SOX30 SPAG6 SPATA31H1 SPDYE2B SPDYE6 SPINK9 SPNS3 SRGN SSTR1 ST18 STARD6 STKLD1 STMN1 TAF1L TAS1R1
TCHH TG TLR6 TLR7 TMEM132C TMEM238L TMEM256 TMEM40 TNFSF18 TREML1 TRPM3 TSNAXIP1 TTC4 TTC5 TXLNB UBAP2L UNC119 UQCRQ USP50 UTS2B VSIG2 VTCN1 WHRN YES1 ZNF593OS
ZNF804A ZNF85
